Organism: Homo sapiens
Source: Enrichr library LINCS L1000 Chem Pert Consensus Sigs
Set type: genes differentially expressed after treatment with a drug or compound
Resource: https://maayanlab.cloud/sigcom-lincs/#/Download

Up-regulated or higher (241):
A2M, ACADVL, AGBL5, AGR2, AGRN, AKR1C1, AKR1C2, AKR1C3, AKR7A2, ALDH1A1, ALDH4A1, ALDH6A1, ANXA4, AP1G2, APOD, ARID4B, ASAH1, ASPM, ATP1B1, ATP6V0E2, ATP9A, AUTS2, BAMBI, BASP1, BAZ2B,
BPTF, BRD8, BTBD3, BTG1, C1RL, C2CD5, CA12, CALCOCO1, CAT, CCDC28A, CCDC92, CCNB2, CCNG1, CCNG2, CDC25B, CDK19, CDKN1B, CHAC1, CLSTN1, CPNE1, CREBBP, CST3, CTSA, CYFIP2, DDB2,
DEPP1, DHX40, DNAJC12, DST, EFNA1, EIF4B, EPCAM, EPS8, ERBB2, ERBB3, FAM13A, FARP1, FAXDC2, FCGBP, FMOD, FOXM1, FOXN3, FOXO4, FZD2, GMPR2, GNAS, GOLGA8A, GOLGA8H, GPER1, GPSM2,
GRN, GSTK1, GUSB, HAUS4, HBP1, HDAC5, HEXA, HIP1R, HNMT, HNRNPA1, HSD17B11, IGBP1, IGF1R, IGSF3, IMPA2, INAVA, ING4, IRS2, JCHAIN, JUP, KDM3A, KDM3B, KEAP1, KIF20A, KLHDC2,
KRT7, LETMD1, LGR4, LRP10, MAGED1, MAGEF1, MAOA, MAP2K5, MARCKSL1, MAVS, MBNL2, MCF2L, MEIS1, MFGE8, MINDY1, MINK1, MKRN1, MLLT3, MN1, MPST, MTUS1, MXI1, NAV2, NBR1, NCOA2,
NOP53, NPIPA1, NRIP1, NUMA1, NUSAP1, OBSL1, OPN3, ORAI3, P4HTM, PAFAH1B1, PAN2, PATZ1, PBLD, PBX1, PBXIP1, PCLAF, PCMTD2, PCNA, PDCD4, PDGFD, PDK2, PGAP3, PHF21A, PHLPP1, PIK3IP1,
PLCB1, PLCB4, PLEKHA5, PLEKHB1, PLPP1, PLPP2, PNRC1, PPFIBP2, PPP2R5C, PROM1, PTCH1, PTEN, PTPRA, RAB40B, RAB5B, RAD21, RALGDS, RAP1GAP, RBPMS, REPIN1, RERE, RETREG2, RETREG3, RGS5, RHOBTB1,
RNF103, RPRD2, RXRA, S100P, SALL2, SASH1, SCNN1A, SDHA, SELENBP1, SELENOP, SETDB1, SLC25A6, SLC35E2B, SLC38A10, SLC38A2, SMARCC2, SMPDL3A, SORL1, SOX4, SPATA20, SPG11, SPINK1, SPON2, SPRED2, SPSB3,
STON1, SUN2, SYF2, TBL1X, TBL1XR1, TCN1, TLE4, TMEM106C, TMT1A, TMX4, TNFSF10, TNS3, TOB1, TOP2A, TP53, TPBG, TPP1, TSC22D3, TST, TUBA1A, TYMS, USP21, VAMP1, VGLL4, VPS13C,
VPS51, WDR13, WDR45, WDR6, WDTC1, WIPI2, WNK1, XYLT1, YPEL1, ZBTB16, ZHX2, ZMIZ1, ZMYND8, ZNF277, ZNF580, ZNF638

Down-regulated or lower (248):
ABCE1, ACAT2, ACLY, ADAMTS1, ADM, AIMP1, AKAP12, ALDH1A3, AMD1, ARPC5L, ATF3, ATP6V0B, BAG2, BHLHE40, BRIX1, BTG3, BYSL, BZW1, CBFB, CCDC59, CCDC86, CCL2, CCN1, CCND1, CCND3,
CDC25A, CDKN1A, CFAP298, CHI3L1, CHI3L2, CHORDC1, CHSY1, CMC2, COQ10B, CORO1C, CSTA, CTPS1, CXCL8, CYBB, CYCS, CYP51A1, DCTPP1, DDX10, DDX21, DHCR24, DHCR7, DHRS2, DHRS9, DKC1, DKK1,
DLK1, DNAJA1, DNAJB1, DNAJC6, DPH2, DUSP14, DUSP5, DUSP6, DYRK3, ECD, EEF1E1, EFNB2, EGR3, EIF2B3, EIF2S1, EIF3J, EIF4G1, EIF5, EIF5A, ELAVL1, ELK3, ELOC, ELOVL5, EMP1, EMP3,
ENC1, ENOPH1, EPHA2, ETS2, EXOSC4, FABP5, FAR2, FERMT2, FJX1, FKBP14, FOSL1, FOXC1, FST, G0S2, GADD45A, GAL, GCH1, GCLM, GEM, GFPT2, GLIPR1, GLRX2, GNL3, GRPEL1, GSPT1,
GSTO1, GTPBP4, HBEGF, HCCS, HHEX, HIGD1A, HMGCS1, HMOX1, HNRNPAB, HSP90AA1, HSPA14, HSPA6, HSPD1, HSPE1, HSPH1, IDH3A, IDI1, IER2, IER3, IL13RA2, IL6ST, IMP4, INHBA, INSIG1, ISG15,
JMJD6, JUNB, KCTD12, KCTD5, KLF10, LAPTM5, LCP1, LDLR, LIF, LPXN, LRRC59, LTF, MAFF, MAGEA3, MAK16, MCL1, MCUR1, ME1, MICAL2, MPHOSPH6, MRPL17, MRTO4, MSMO1, MX1, MYC,
NAA15, NAMPT, NAV3, NDUFAF4, NIP7, NKX3-1, NOC3L, NOLC1, NOP16, NPY, NUP155, NUP58, NXT1, ODC1, P2RX5, PAICS, PAK1IP1, PDCD11, PDSS1, PFDN2, PHLDA1, PHLDA2, PLAUR, PLK3, PMAIP1,
PNO1, PNP, POLR3G, POP1, POP7, POPDC3, PPAT, PPIF, PPRC1, PSMD12, PSMD14, PSMG1, PTRH2, PTX3, PUM3, RAB5IF, RALA, RBMS1, RELB, RGS2, RGS4, RIOX2, RPP40, RRP15, RRS1,
S100A2, SACS, SAR1B, SCD, SCML1, SDF2L1, SERPINE1, SERTAD2, SFN, SH2B3, SLC20A1, SLC25A32, SLIRP, SLPI, SPRY2, SQLE, SRP72, SRPRB, SRSF7, SSR3, STEAP1, TAF9, TBC1D9, TDO2, TEX10,
TFRC, TGFA, THBS1, TIMM17A, TIPIN, TMEM158, TMEM33, TNFRSF12A, TPM4, TUBB2A, UAP1, UCHL3, UCHL5, UGCG, UPP1, URB2, UTP11, WDR12, WDR3, WDR43, YRDC, ZNF274, ZNF593

Set: BMS-536924
